Set: CPC006 U937 6H-menadione-10.0
Species: Homo sapiens
Database: Enrichr library LINCS L1000 Chem Pert
Set type: genes differentially expressed after treatment with a drug or compound
Resource: https://clue.io/

Up-regulated or higher (149):
DDX31 SYTL2 IMPDH1 NR0B2 CILP PTPRC CRBN HSP90B1 JAG2 ADAMTS7 COPS7B RASA1 PKLR TLE4 ARL6IP1 WFDC8 KCND3 ARHGAP12 IMPG1 ATP5MJ GTF2E2 BAHCC1 PTPRF PAX8 TBC1D1
ASF1A ART1 DLEC1 ITM2B CCDC59 KLHL9 USP15 PMPCA MLEC COPZ2 MELK APBA1 MPZL1 DMWD EPOR AASS LRTM1 SFRP1 PID1 ACOX1 UMPS HSPH1 BTD ARHGAP22 PPFIBP2
NR3C1 FBXO21 MTHFD2 LRP3 COPZ1 CCZ1 PPIA ANKRD12 CMAS DNMT1 TMEM106C ZNF586 IGHM OGFRL1 RGS9 TSKU FRMPD4 ARHGAP33 HFE NEU2 GCLC KCNK5 ARHGAP35 CDV3 LAP3
DTNA PRCP USP7 C11orf71 CCKAR PLEKHH3 PPWD1 ACAA2 CD44 PTK2B ABHD6 HACL2 CYP51A1 AQP1 HNF4G TRAM2 RBM8A PMP22 TCP10L3 AURKA NOX4 MARS1 KATNA1 MPP3 PRKX
NPR3 FOXC2 TM4SF1 IL27RA HAVCR1 ARHGAP19 TAF4 HUNK CARMIL1 APLNR KIF18B FAM149B1 CREB1 CCT8L2 NPBWR2 PSORS1C2 NR0B1 NASP EPS8 RELB ATOSB HUS1 NR4A3 CALU NUDT9
CHD5 ZNF451 ATP6V0A1 PTPN21 PRR14 TCP11L1 CACNA1I MACIR NPTN ADH5 DICER1 ARIH1 ABR LAMB1 SHTN1 PMEPA1 EN1 DTX2 COPS8 EXOSC4 CA3 CYCS PHKA1 HOMER2

Down-regulated or lower (105):
- DHDDS (dehydrodolichyl diphosphate synthase subunit)
- GPER1 (G protein-coupled estrogen receptor 1)
- HMG20B (high mobility group 20B)
- RFC5 (replication factor C subunit 5)
- FERMT2 (FERM domain containing kindlin 2)
- EPB41L2 (erythrocyte membrane protein band 4.1 like 2)
- AKR1D1 (aldo-keto reductase family 1 member D1)
- AMBN (ameloblastin)
- ASMT (acetylserotonin O-methyltransferase)
- CIAO1 (cytosolic iron-sulfur assembly component 1)
- ACTC1 (actin alpha cardiac muscle 1)
- KAT6A (lysine acetyltransferase 6A)
- COG7 (component of oligomeric golgi complex 7)
- BABAM2 (BRISC and BRCA1 A complex member 2)
- GATA3 (GATA binding protein 3)
- CREBBP (CREB binding lysine acetyltransferase)
- HGSNAT (heparan-alpha-glucosaminide N-acetyltransferase)
- TSR3 (TSR3 ribosome maturation factor)
- DLGAP1 (DLG associated protein 1)
- ATP5PO (ATP synthase peripheral stalk subunit OSCP)
- CDK1 (cyclin dependent kinase 1)
- DOT1L (DOT1 like histone lysine methyltransferase)
- GNG11 (G protein subunit gamma 11)
- RAB21 (RAB21, member RAS oncogene family)
- SEC61A2 (SEC61 translocon subunit alpha 2)
- ETV1 (ETS variant transcription factor 1)
- EPHX2 (epoxide hydrolase 2)
- GBE1 (1,4-alpha-glucan branching enzyme 1)
- NTRK2 (neurotrophic receptor tyrosine kinase 2)
- FGA (fibrinogen alpha chain)
- CRB1 (crumbs cell polarity complex component 1)
- CNTN2 (contactin 2)
- BNIP3L (BCL2 interacting protein 3 like)
- GPR135 (G protein-coupled receptor 135)
- CEBPE (CCAAT enhancer binding protein epsilon)
- ACACB (acetyl-CoA carboxylase beta)
- CACYBP (calcyclin binding protein)
- FBXW4P1 (F-box and WD repeat domain containing 4 pseudogene 1)
- HFE (homeostatic iron regulator)
- RLBP1 (retinaldehyde binding protein 1)
- EIF1AX (eukaryotic translation initiation factor 1A X-linked)
- NPEPL1 (aminopeptidase like 1)
- BRCA2 (BRCA2 DNA repair associated)
- CXCR3 (C-X-C motif chemokine receptor 3)
- ATXN7L1 (ataxin 7 like 1)
- CAST (calpastatin)
- PPARG (peroxisome proliferator activated receptor gamma)
- ATXN3L (ataxin 3 like)
- ETFB (electron transfer flavoprotein subunit beta)
- BAZ2A (bromodomain adjacent to zinc finger domain 2A)
- CENPC (centromere protein C)
- CASP6 (caspase 6)
- IER3 (immediate early response 3)
- MAPKAPK2 (MAPK activated protein kinase 2)
- CYB5R4 (cytochrome b5 reductase 4)
- HDLBP (high density lipoprotein binding protein)
- CACNB1 (calcium voltage-gated channel auxiliary subunit beta 1)
- DDX3X (DEAD-box helicase 3 X-linked)
- CDK6 (cyclin dependent kinase 6)
- CROCCP3 (CROCC pseudogene 3)
- RMC1 (regulator of MON1-CCZ1)
- CNTLN (centlein)
- HPCAL4 (hippocalcin like 4)
- SGCB (sarcoglycan beta)
- QTMAN (queuosine-tRNA mannosyltransferase)
- ADAMTS2 (ADAM metallopeptidase with thrombospondin type 1 motif 2)
- APOC4 (apolipoprotein C4)
- ELAVL1 (ELAV like RNA binding protein 1)
- CYP3A43 (cytochrome P450 family 3 subfamily A member 43)
- CRYZL1 (crystallin zeta like 1)
- EML3 (EMAP like 3)
- BMP7 (bone morphogenetic protein 7)
- STX4 (syntaxin 4)
- SNTB2 (syntrophin beta 2)
- ASGR2 (asialoglycoprotein receptor 2)
- ABLIM1 (actin binding LIM protein 1)
- CDC42 (cell division cycle 42)
- ERN1 (endoplasmic reticulum to nucleus signaling 1)
- DAPK3 (death associated protein kinase 3)
- TRIB1 (tribbles pseudokinase 1)
- CREBZF (CREB/ATF bZIP transcription factor)
- PAX8 (paired box 8)
- PTK2 (protein tyrosine kinase 2)
- RAB27A (RAB27A, member RAS oncogene family)
- ATF6 (activating transcription factor 6)
- EHBP1 (EH domain binding protein 1)
- AKR1C1 (aldo-keto reductase family 1 member C1)
- PSMA7 (proteasome 20S subunit alpha 7)
- HSD17B12 (hydroxysteroid 17-beta dehydrogenase 12)
- BMP3 (bone morphogenetic protein 3)
- COL18A1 (collagen type XVIII alpha 1 chain)
- CD68 (CD68 molecule)
- TNFRSF4 (TNF receptor superfamily member 4)
- LINC00588 (long independently transcribed non-coding RNA 588)
- DPF2 (double PHD fingers 2)
- EHD2 (EH domain containing 2)
- CNTN5 (contactin 5)
- ICMT (isoprenylcysteine carboxyl methyltransferase)
- DEPDC5 (DEP domain containing 5, GATOR1 subcomplex subunit)
- CPA4 (carboxypeptidase A4)
- PPP1R17 (protein phosphatase 1 regulatory subunit 17)
- DOCK5 (dedicator of cytokinesis 5)
- QTGAL (queuosine-tRNA galactosyltransferase)
- EPHB3 (EPH receptor B3)
- ACTL8 (actin like 8)
